Organism: Homo sapiens
Source: Harmonizome dataset LINCS L1000 CMAP Chemical Perturbation Consensus Signatures
Set type: small molecule perturbation
Association: gene-small molecule associations by differential expression of gene following small molecule perturbation
Measurement: gene expression by L1000 assay

Increased expression (216):
RBM26, HSP90B1, ZBTB24, SEC63, TMEM131, DOCK10, COL6A1, ZMYND8, HMBOX1, YTHDC1, KTN1, NACA, GRB10, GSTA3, UBE3B, ANKRD11, DCAF16, SEC62, PABPC1, FRYL, ZFP36, PNISR, CBX5, GSTA1, MCCC2,
MBTPS1, ERBB3, SH3BGRL, FAM20B, CSAD, PCK2, SLC16A2, ABCG1, TAAR2, DDX5, BCLAF1, ZNF281, CDK5RAP3, NCOA3, RGP1, HSPA5, HABP2, CLCN6, PTPRZ1, VAMP1, MCM2, SLTM, EP300, MSN, ADAM23,
CYB5R2, GLG1, BBS1, MBD4, EZR, TESK1, CLASP1, UBE2G1, ECHDC3, SLC43A1, ROCK1, ACO2, SEL1L3, PXDN, CDK14, MID2, CYP1A2, TPR, RAP1A, MAN1C1, ATP11B, SMC3, CKAP4, ABCA1, SEL1L,
SLC2A6, SLC38A1, HNRNPA2B1, MPDZ, UBR2, CYP2C9, HNRNPA3, SON, NUCLEOLIN, RSRC2, TP63, PI4KA, PRPF8, NPIPA1, IGF2R, EP400, ANKS1A, HMGCS2, MLEC, PCMTD2, CYP2C8, MZF1, BUB1B, TBC1D8, CD27,
ADAM12, HTATSF1, PHF3, SPG11, SPRED2, WWC3, ATP2A2, SMARCA2, PDE1C, SREK1, SCUBE3, STARD5, VPS13B, LAMA4, GSE1, TBC1D9, RANBP2, ADD2, USP10, ZXDC, NEK1, CYP4B1, PROZ, ZNF23, PKD1P1,
ZC3H11A, SEMA4D, PDIA4, ZNF235, DUSP5, POU2AF1, DGS2, UPF1, CYP3A4, PHF8, RUSC2, DLG3, WDR59, JARID2, LBH, HIPK1, ABCC10, HMGCR, ELAC2, ZFAND5, SULT2A1, AMT, RIC3, YIPF3, ERBIN,
KATNIP, OR10H3, TGOLN2, DHX38, CRELD2, CBX1, ARID4B, ZNF324, AKAP9, WDR19, MAN2A1, DNAJC13, KLHDC2, PSMD5, MACF1, INHBC, ADGRA2, ZNF778, SLC36A1, GABBR1, INA, OR12D3, SPG7, SREBF1, CALCOCO1,
SNX1, SF3A1, HTRA1, HSP90AB1, SNRNP200, DERL1, TJAP1, NCOR1, CYP3A7, CHD4, RAB7A, CLCA2, ARHGAP25, ITGA10, BLTP1, TPBG, GREM1, JAK1, IBTK, NRXN3, MAU2, ST3GAL1, SERINC1, ITSN2, TIMP3,
CYP3A43, COPA, DNMT1, TTC28, TUG1, DDX17, COL1A1, HSPA13, GDF3, NEAT1, SERPINH1, RBM41, BHMT, MPHOSPH8, WBP2, MECP2

Decreased expression (311):
CINP, HIGD1B, PSMA4, SNRPB, ITPA, ACOT9, GEMIN7, NDUFB1, RAB40AL, CCT7, ATP5MC1, FKBP3, ATOX1, PSMD13, SIVA1, PIGH, ITGAE, THAP3, LYRM1, NXT1, LSM2, NFU1, ASNSD1, TMEM106C, SMS,
RWDD2B, POP7, COPS7B, SCNM1, IDH3B, ZFAND1, UBE2D4, EIF4A1, PSMA6, LAGE3, ATP5MJ, SEMA6C, BIRC5, HAUS7, RFK, FAM162A, HBQ1, CCDC6, RPS14P3, CPLX2, DDX50, SEC11A, COMMD9, MRPL17, NSL1,
COA1, SNAPC2, ETF1, LRRC20, DTYMK, ITPKA, RWDD1, MTCH2, SGCB, PSMC1, CENPX, TIMM10, TRIAP1, NPHS1, FSCN2, PUS3, RLIG1, PFDN1, PITX3, MRPL58, TIMM8B, RLN1, POLR2H, VTI1B, RBMX2,
PPP2R3C, PPP2R2D, AGAP2, NEDD8, SLC18A3, LIN7B, TFPT, SKIC8, TRAPPC4, PARPBP, ATP5MF, NDUFB7, GGPS1, SLC35G2, CACNA1S, RPL15, ACTR5, NEU2, PALS1, ELP5, TRAPPC2L, PLEKHA4, GEMIN2, ZMAT5, GTF3A,
MOSPD3, FKBPL, LSM7, TYROBP, THYN1, MCMBP, GEMIN6, GPR32, ZNHIT1, EIF4E2, BNIP1, CDKN3, H1-3, PON2, KLHL7, ORC5, TUSC2, EMC9, NHP2, GLMN, PRKAG1, PQBP1, RPP30, HOXD9, FNDC4,
ST20, MRPS11, VBP1, MAPK4, SLC25A46, METTL9, WDR76, CAMLG, NDUFB8, GCHFR, CENPO, PMS2P5, ABRAXAS2, IFT52, POP4, NUDT1, GSTO1, POLR2G, WDR25, TOX4, RNASEH2A, FNTA, GRK1, MAP6D1, MED27,
PAK1IP1, SLC25A23, TSLIG2, TMCO1, MRPL22, CDKN2C, MRPL42, PUDP, SLIRP, VCX2, KCNIP2, AIMP2, BCL7C, MRM1, NPY, BATF3, UCHL3, RAB32, COQ2, KCNC2, VPS26A, PSPN, UROS, PSME2, LIM2,
SLC2A8, COPS6, CAMK1, GOLT1B, VAMP5, AP5S1, FAF1, TP53TG1, EIF2B2, SNRPG, ORC4, EXOSC9, NDUFB11, OLA1, RCN2, ENDOG, YY1, ATP2B3, PSME1, ATP5F1E, POLE2, ANKRD2, MCUR1, DNAJC8, SCN5A,
SULT2B1, BTBD1, VRK1, HADHA, SNHG32, SPEF1, GADD45GIP1, LFNG, NENF, DUSP14, EIF2B4, TMEM62, KLF5, KYAT3, ADRB1, ZNF771, GP9, PSD, LY86, SERGEF, RANBP6, HSPA14, POLE3, ADGRF1, ETV2,
MYL6B, LST1, P2RX2, NTN3, LHX5, HDAC3, OR3A2, SSNA1, LIPE, NDUFS3, POLR2L, PRDM8, NKAPD1, PCDH1, POLR3K, DHRS7B, ST7, GPR135, FGF17, C3orf52, MYLK3, SPX, RHOC, NPM3, ELOC,
ASIC2, CMC2, HOXB13, PLEKHF1, ARF5, AIF1, CORT, CDCA4, SSTR5, FNDC8, DDRGK1, DUSP13B, PPBP, RPL26L1, TXNDC9, DCTPP1, RWDD2A, NIT2, TRAPPC3, PRKG2, MECR, LYRM9, EMC6, PSMB7, MRPL34,
AURKB, LSM4, CPVL, GIPC1, CRYBB3, SLC39A1, BCL7B, PLGRKT, SGCA, LYL1, PSMB10, R3HCC1, PPIH, HDHD3, POLR2F, HMBS, UBL4A, SCNN1D, MYT1L, SNRPD2, S100A13, GRAP, SNRNP25, TDP1, NDC1,
ASMT, HOXC8, SNX6, IFT46, MPI, DECR1, DYRK1B, SNRPB2, CHEK1, FGF3, EPHA4

Gene set: BRD-K32451879
